# VSIG10

Organism: Homo sapiens
Source: Enrichr library LINCS L1000 CRISPR KO Consensus Sigs
Set type: genes differentially expressed after knockdown, knockout, mutation or overexpression of the named gene
Resource: https://maayanlab.cloud/sigcom-lincs/#/Download

Up-regulated or higher (246):
ABHD10, ABLIM1, ABLIM3, ACAT2, ACYP2, ADGRL4, ADM, AGT, AKR1C3, ALB, ALG5, ALOX5, ANKRD46, ANPEP, ANXA1, ANXA10, AREG, ARHGDIB, ASPH, ATP5F1C, ATP5MG, ATP6V1C1, B3GNT2, BBIP1, BBOX1,
BCL2A1, BEX4, BHMT, BHMT2, BLNK, BTG3, CA12, CA2, CAPG, CAPZA2, CBFB, CD200, CD34, CD36, CD52, CD53, CD59, CD69, CETN2, CHI3L1, CHN2, CKS2, CLDN10, COMMD8, CP,
CPVL, CRIP2, CRP, CRYZ, CSRP2, CSTA, CTNND1, CXCL12, CXCL9, CYCS, CYP2E1, DAB2, DEFB1, DEPP1, DHCR7, DHDDS, DNAJA3, DNM1L, DUSP2, E2F2, EAPP, ECHDC1, ELOVL2, ELP5, EVI2A,
EVL, F5, FABP7, FAM216A, FHL1, FZD4, GABRP, GATM, GGH, GHITM, GJA1, GLOD4, GLRX3, GLUD2, GMFG, GNAS, GOLT1B, GOT1, GPR183, GPX1, GSTO1, GTF3A, HIGD1A, HILPDA, HSPA13,
IDH2, IDI1, IL1RN, IMPA2, INHBB, JMJD6, KLK6, KLK7, KRT14, KRT17, KRT19, KRT23, KRT5, KRT6B, KRT7, KRT8, LPL, LTF, LXN, LYZ, MAD2L1, MAOB, MAP7, MBD2, MDFIC,
MED21, MEF2A, MET, MGAM, MME, MMP9, MOSPD1, MPC1, MPHOSPH6, MRPL13, MRPL18, MRPL39, MRPS16, MRPS28, MSMO1, MUC5AC, NDRG2, NDUFB6, NHP2, NIT2, NMD3, NNMT, NPM1, NQO1, NREP,
NUSAP1, PCLAF, PDCD10, PDE4B, PERP, PEX3, PI3, PITX1, PLAAT4, PLS3, PLSCR1, PNO1, POLB, POLR2G, POSTN, PPP1R1A, PPP1R3C, PPP2R3C, PRDX3, PRELID3B, PSCA, PSMA2, PSMD10, PTX3, RAB4A,
RAB5IF, RAD23B, RBX1, RGCC, RGS1, RGS2, RIDA, RPA3, RPL26L1, RPRD1A, RPS5, RRAGD, RSL24D1, S100A2, S100A7, S100A8, S100A9, S100P, SAR1B, SC5D, SCD, SELENOT, SELL, SERPINB1, SERPINB5,
SGK1, SHOC2, SINHCAF, SKAP2, SLC14A1, SLC38A1, SLPI, SMAD1, SNRPG, SORT1, SOX11, SPINK2, SPRR3, SPRY1, SRSF1, SSBP1, STN1, TACSTD2, TAGLN2, TBC1D9, TEX30, TF, TFRC, TIMM22, TIMM8B,
TM4SF1, TM4SF4, TMEM126B, TMSB15A, TPD52L1, TPM4, TRIM29, TTC1, TXNDC9, UCHL3, UGT2B28, UQCRQ, VBP1, VCAM1, VTCN1, YAF2, YIF1A, YIPF5, YWHAE, ZBTB18, ZDHHC6

Down-regulated or lower (248):
REG3A CLCA1 VCP PRAME IFI44L KLF11 OAS3 NR4A2 NLGN4X ESR1 CHEK2 SST CLDN3 ITPR3 MEP1A IFIT1 EPHB2 POLG2 GSE1 NVL ADAR AIM2 RAMP1 GAPDH PDIA4
SNX11 CERS6 ASS1 PDGFRL MMP13 TKTL1 MX1 COL7A1 HERC6 GALC CHRNA3 RRAS2 APOD SFTPB COL14A1 ATP10B CASP10 FABP1 MDK GAS6 EXOC7 SERINC5 ATP8A1 TULP4 NR1I2
HSPB8 PIP5K1B RET KDM5D CSGALNACT1 IFIH1 IFI27 NEFH OSR2 MX2 COCH HEPH TRIM44 SEMA3C SEMA4C NLRP2 AXL EIF1AY PHIP RAI2 PTCH1 IGF2BP3 IFITM1 DCLK1 SP110
TOX3 CX3CR1 AHCYL2 ACTA1 TOB2 ATP2A2 COL21A1 CEACAM7 TPSB2 TFAP2C NCOR2 EPN2 LIF PCSK1 PLCB3 COL9A2 RNASET2 POF1B PTK2 CFD TTC28 SPAG1 ECPAS PRUNE2 FCGBP
TRANK1 TENT5A RELB COL4A5 FBLN2 PMEPA1 GEM ISG15 DES CHP2 HSPA2 DST RNF144A SI ACTG2 HDAC4 NFATC3 NID1 CEACAM5 UGT2B17 CREBBP SLC26A3 FASTKD5 TGFBR3 NRIP3
MLPH AGR2 MICALL2 TM4SF20 TRIM36 SIDT2 DKK3 QPRT SCRIB SRC DEGS1 SYBU PENK BST2 RNF43 NKX2-1 TPSAB1 CHGB NFE2L3 USP18 NFAT5 COL16A1 ANKRD11 SYT1 ARHGEF40
OASL NELL2 SAMD4A NBPF10 IFI35 COMP PAPSS2 MTR CXCL5 DDX3Y SLC24A3 TFPI2 PIK3CD ZC3HAV1 PROCR HERC5 MUC4 FGFR1 CKB GUCY2C CBX1 ADCY9 CYP1A1 SYNGR3 DMBT1
ALDH1A2 MMP3 IRS2 CTSK KANK2 PRKCZ RNF167 USP7 OLFM4 SEZ6L2 TRIM38 EEF1A2 RPS4Y1 STAP2 TCIM SH2B3 CFTR GCG OAS1 LRP4 IRF7 KLF5 IFI6 MID1 LEFTY1
TFF1 PARP12 CXCL1 MFAP2 GOLGA8H LGR5 L1TD1 CALCA IL6 PIP MYH11 OAS2 CACNA2D2 DMD LGALS3BP TFF3 MSX1 TRIM14 TAC1 HERC2 ABCB9 MUC2 DENND5A ERAP2 SLC26A2
LTBP4 ARHGAP17 LAMC1 TBX3 OLFM1 CHTOP SLC38A10 SV2C CRISPLD2 ABL1 LPCAT1 BMP2 CDH17 NUP85 DLK1 TGFBI MKNK2 SSX1 CUX1 MAGEA12 FBLN5 LPP RSAD2
